Organism: Homo sapiens
Source: Enrichr library LINCS L1000 Chem Pert
Set type: genes differentially expressed after treatment with a drug or compound
Resource: https://clue.io/

Up-regulated or higher (35):
- ATP11B (ATPase phospholipid transporting 11B (putative))
- AKR1C2 (aldo-keto reductase family 1 member C2)
- CHST5 (carbohydrate sulfotransferase 5)
- ASRGL1 (asparaginase and isoaspartyl peptidase 1)
- POLD4 (DNA polymerase delta 4, accessory subunit)
- ACTL7A (actin like 7A)
- HLA-B (major histocompatibility complex, class I, B)
- ASPN (asporin)
- ATP2A3 (ATPase sarcoplasmic/endoplasmic reticulum Ca2+ transporting 3)
- ACTN2 (actinin alpha 2)
- BATF (basic leucine zipper ATF-like transcription factor)
- ACP1 (acid phosphatase 1)
- PHGDH (phosphoglycerate dehydrogenase)
- C5 (complement C5)
- POLE2 (DNA polymerase epsilon 2, accessory subunit)
- DNMT3L (DNA methyltransferase 3 like)
- PLS1 (plastin 1)
- ZNF132 (zinc finger protein 132)
- HBB (hemoglobin subunit beta)
- NOTCH1 (notch receptor 1)
- CCDC144A (coiled-coil domain containing 144A)
- CCL25 (C-C motif chemokine ligand 25)
- ARHGAP33 (Rho GTPase activating protein 33)
- GDI2 (GDP dissociation inhibitor 2)
- PDLIM1 (PDZ and LIM domain 1)
- FZD7 (frizzled class receptor 7)
- EDA (ectodysplasin A)
- CA12 (carbonic anhydrase 12)
- TPM1 (tropomyosin 1)
- YJU2 (YJU2 splicing factor homolog)
- EPN2 (epsin 2)
- DSG2 (desmoglein 2)
- GADD45A (growth arrest and DNA damage inducible alpha)
- FRS3 (fibroblast growth factor receptor substrate 3)
- ADH5 (alcohol dehydrogenase 5 (class III), chi polypeptide)

Down-regulated or lower (11):
- AXIN1 (axin 1)
- ZSWIM1 (zinc finger SWIM-type containing 1)
- CHD8 (chromodomain helicase DNA binding protein 8)
- CLCC1 (chloride channel CLIC like 1)
- ERBB3 (erb-b2 receptor tyrosine kinase 3)
- COX7A2 (cytochrome c oxidase subunit 7A2)
- CFLAR (CASP8 and FADD like apoptosis regulator)
- H2BC8 (H2B clustered histone 8)
- COX7B (cytochrome c oxidase subunit 7B)
- ZSCAN5A (zinc finger and SCAN domain containing 5A)
- ALG6 (ALG6 alpha-1,3-glucosyltransferase)

Gene list: CPC017 HT29 6H-cyclosporin a-10.0
